Organism: Homo sapiens
Source: Enrichr library Old CMAP
Set type: genes differentially expressed after treatment with a drug or compound
Resource: http://www.broadinstitute.org/cmap/

Up-regulated or higher (100):
ABHD2, AK1, APBA2, AXIN1, AZGP1, BAZ1B, BCL2L1, BCL6, C2CD2L, CDKN1B, CLIC5, COBL, COIL, COL4A5, COL5A1, COL6A1, CPTP, CUL4B, DAXX, DHPS, EFNB3, EFR3B, EHMT2, ELAVL4, FAHD2A,
FAM86C1P, FCMR, FOXD1, FRMD1, GDPD5, GJB3, H2AZ2, HMGA2, HNF1A, HPS1, IGHG1, IL15RA, IL23A, ITGB5, ITSN1, JMJD4, JOSD1, KBTBD4, KCNB2, KCTD13, LOC100128640, MAPK8, MARCKS, MBNL2, MMACHC,
MYL6, NAGA, NAP1L1, NMT1, NUDT4, NXT2, P3H4, PCOTH, PCTP, PEX11A, PHKA2, PIK3R3, PPARD, PPIL2, PPP1R10, PRDM14, PRRG4, PTPN7, PUS7L, RAP1A, RARA, RIMS2, RNGTT, RPUSD2, RRAGD,
RUNDC3A, RUNX1, SEC23B, SLC25A28, SLC29A2, SLC66A3, SMG7, SMPD2, SNORA21, SRF, SSX2IP, SUPT6H, TMEM140, TNFRSF10B, TNPO2, TRAPPC12, UBE4B, USP48, VPS39, WRAP53, YIPF4, ZBED1, ZFP36L2, ZNF217, ZXDC

Down-regulated or lower (100):
- PNOC (prepronociceptin)
- PTTG3P (pituitary tumor-transforming 3, pseudogene)
- NPY6RP (neuropeptide Y receptor Y6, pseudogene)
- CKMT2 (creatine kinase, mitochondrial 2)
- GLI3 (GLI family zinc finger 3)
- ATF3 (activating transcription factor 3)
- ALPK1 (alpha kinase 1)
- NRSN2 (neurensin 2)
- STARD8 (StAR related lipid transfer domain containing 8)
- RRAS (RAS related)
- MMP17 (matrix metallopeptidase 17)
- ROPN1B (rhophilin associated tail protein 1B)
- REG3A (regenerating family member 3 alpha)
- CEACAM4 (CEA cell adhesion molecule 4)
- AMDHD2 (amidohydrolase domain containing 2)
- PMEL (premelanosome protein)
- DYSF (dysferlin)
- CASP3 (caspase 3)
- CDK5RAP2 (CDK5 regulatory subunit associated protein 2)
- LENEP (lens epithelial protein)
- KLHL1 (kelch like family member 1)
- RCVRN (recoverin)
- ZNHIT2 (zinc finger HIT-type containing 2)
- TOR4A (torsin family 4 member A)
- ABCC6 (ATP binding cassette subfamily C member 6)
- CSF1R (colony stimulating factor 1 receptor)
- CH25H (cholesterol 25-hydroxylase)
- IGKV1D-13 (immunoglobulin kappa variable 1D-13)
- AHCYL2 (adenosylhomocysteinase like 2)
- MST1 (macrophage stimulating 1)
- GDF3 (growth differentiation factor 3)
- GABRA4 (gamma-aminobutyric acid type A receptor subunit alpha4)
- MALL (mal, T cell differentiation protein like)
- AQP8 (aquaporin 8)
- LINC03124 (long independently transcribed non-coding RNA 3124)
- KRT23 (keratin 23)
- POLD4 (DNA polymerase delta 4, accessory subunit)
- S100A1 (S100 calcium binding protein A1)
- EPB41L5 (erythrocyte membrane protein band 4.1 like 5)
- A4GNT (alpha-1,4-N-acetylglucosaminyltransferase)
- PDE8B (phosphodiesterase 8B)
- KLHL3 (kelch like family member 3)
- CCNP (cyclin P)
- INE1 (inactivation escape 1)
- KLHL36 (kelch like family member 36)
- ARHGEF28 (Rho guanine nucleotide exchange factor 28)
- CYP26A1 (cytochrome P450 family 26 subfamily A member 1)
- KIR3DS1 (killer cell immunoglobulin like receptor, three Ig domains and short cytoplasmic tail 1)
- TINAGL1 (tubulointerstitial nephritis antigen like 1)
- SEMA4D (semaphorin 4D)
- SMAD5-AS1 (SMAD5 antisense RNA 1)
- HBBP1 (hemoglobin subunit beta pseudogene 1)
- CRB1 (crumbs cell polarity complex component 1)
- DENND4C (DENN domain containing 4C)
- GP9 (glycoprotein IX platelet)
- GAB2 (GRB2 associated binding protein 2)
- DGCR11 (DiGeorge syndrome critical region gene 11)
- LHX6 (LIM homeobox 6)
- LINC00574 (long independently transcribed non-coding RNA 574)
- PREX2 (phosphatidylinositol-3,4,5-trisphosphate dependent Rac exchange factor 2)
- BGLAP (bone gamma-carboxyglutamate protein)
- KLK5 (kallikrein related peptidase 5)
- ATP6V1G2 (ATPase H+ transporting V1 subunit G2)
- CLCA1 (chloride channel accessory 1)
- BNC2 (basonuclin zinc finger protein 2)
- SLC66A1 (solute carrier family 66 member 1)
- LOC390998
- SPIB (Spi-B transcription factor)
- LUZP4 (leucine zipper protein 4)
- CTSE (cathepsin E)
- LOC728683
- BBOF1 (basal body orientation factor 1)
- PRAME (PRAME nuclear receptor transcriptional regulator)
- CD53 (CD53 molecule)
- KIAA1549L (KIAA1549 like)
- GREB1L (GREB1 like retinoic acid receptor coactivator)
- DGKD (diacylglycerol kinase delta)
- CAV3 (caveolin 3)
- BATF3 (basic leucine zipper ATF-like transcription factor 3)
- ALOX12P2 (arachidonate 12-lipoxygenase pseudogene 2)
- SUSD4 (sushi domain containing 4)
- ELMO3 (engulfment and cell motility 3)
- LOC100288671
- VIPR1 (vasoactive intestinal peptide receptor 1)
- KCNJ10 (potassium inwardly rectifying channel subfamily J member 10)
- INSL4 (insulin like 4)
- TASL (TLR adaptor interacting with endolysosomal SLC15A4)
- TMEM62 (transmembrane protein 62)
- SSTR4 (somatostatin receptor 4)
- LZTR1 (leucine zipper like post translational regulator 1)
- RPL10L (ribosomal protein L10 like)
- KIR2DL5A (killer cell immunoglobulin like receptor, two Ig domains and long cytoplasmic tail 5A)
- STAT5A (signal transducer and activator of transcription 5A)
- ADGRE1 (adhesion G protein-coupled receptor E1)
- HIRIP3 (HIRA interacting protein 3)
- ZNF701 (zinc finger protein 701)
- KCNAB3 (potassium voltage-gated channel subfamily A regulatory beta subunit 3)
- RHOH (ras homolog family member H)
- ONECUT2 (one cut homeobox 2)
- MOB3B (MOB kinase activator 3B)

Set: fludrocortisone-281
